Gene set: USF3
Species: Homo sapiens
Database: Harmonizome dataset CM4AI KOLF21J CRISPRi Gene Perturbation Atlas
Description: upstream transcription factor family member 3 (NCBI Entrez Gene Database, 205717)
Set type: gene perturbation
Association: gene-gene perturbation associations by differential expression of gene A following perturbation of gene B
Measurement: gene expression by RNA-seq

Increased expression (215):
SPDYE6, PDIA2, SIRPB2, OR10A2, OSR2, UCP1, KCNJ8, ASPG, TAS2R1, CABP4, SPINK6, XAF1, HBA2, SLCO1B3, TMPRSS11A, SOX1, NYAP2, FGD2, CDH5, IZUMO3, ARSF, TRIM74, MPO, PRDM13, ITGB1BP2,
CHRNB3, PRR22, SLC22A7, ALDH8A1, PCDHGA11, ADH7, B3GNT9, PTK6, SLC9C2, ANKRD34C, BSX, GUCY2D, KHDC3L, SMIM9, MAGED4, TCP11, SNAI2, SPMAP1, JPT1, IRAG2, OTOS, OR10H1, MCHR2, ROPN1L, ASB11,
TMIGD1, PPDPFL, H2AC1, CLEC20A, CSNK2A2IP, DNAAF19, ADAMTSL4-AS2, CIMAP1D, SMIM43, H3C3, TMEM272, EZHIP, FMO2, XKR3, HAPLN2, TMEM236, VSX2, TNFRSF14, ERVFRD-1, ITK, TRIM60, CCIN, IAPP, RNF113B, PRRT4,
TSPAN1, IL16, GDF6, LRRC70, HAL, SBSN, CCR3, CFAP45, RLBP1, FGB, LHFPL5, TMEM31, THTPA, UBQLNL, FNDC9, ITGBL1, YBX1, NACA2, LRCOL1, ORM2, DES, CMTM2, NYX, CHRFAM7A, SCGB1A1,
FOSB, WFDC8, SYNGR4, SULT2A1, ASTL, P2RX6, HRCT1, FGR, MS4A7, DSC1, SLC17A8, PCDHGA2, PCDHGA4, C22orf42, FAM209A, GSTA2, RANBP3L, ENDOU, HUS1B, CDH10, PDCD1, WNT4, TTC22, RP2, IL17B,
OR2B6, FAM25A, RHAG, WNT2, NUTM2B, DKK1, SERPINB5, KCNH7, C22orf31, TGM6, RUFY4, SHOX, PATE2, VMO1, TBC1D26, ANGPTL3, SERPINB3, PPP1R3G, LAMB4, PRAME, APOL3, NTF4, TRIM68, GET1, GATAD1,
GPR27, LPIN2, DNAJA3, DNTTIP1, TLK2, GAL, TXNDC17, ABCG4, WDCP, IGSF9B, TEAD3, FOXRED1, TACC3, CLOCK, PIWIL2, MATN2, MEX3D, TUBB6, IPO13, CRB1, DONSON, EBF4, MTMR2, MYL9, KLHL11,
DBI, OR2F1, CRLF2, ARCN1, TUFM, SMAP2, RAB6B, UGCG, ANKRD39, RPA1, MAF1, RABL2A, THUMPD3, SQLE, ASNS, MRM2, POFUT2, SYNPR, ZNF460, TBC1D2B, LRP10, MST1, CCDC78, CLCN1, NTAQ1,
PFKFB4, MOB1A, DCAF8, BSDC1, FKRP, CRELD2, SLC60A2, CAMK1, RPS2, PFDN2, CCDC142, PALM2AKAP2, HYAL1, TRIM62, COPB2

Decreased expression (113):
FOXP3, GP1BA, AKR1B15, FCRL5, TTLL10, LRG1, LILRB3, NOX1, SOX18, PRODH, TMEM217, GLIS1, DISP2, CD8B, AZU1, GGN, DEFB134, LOXL4, CORO6, C22orf23, KCNF1, SPAM1, PABPC1L2A, TSPAN19, IMPG2,
MEIS1, GRAP, ZNF831, LY6G6C, SHROOM1, TPPP3, FAT1, RUNX3, ENTPD8, ZNF491, TEKT5, CNGB3, KLHL34, UGT1A8, CYP2F1, PVALEF, ARL6IP4, DDX31, ADORA1, TAPBP, DOCK1, RBP2, TLNRD1, PRSS35, ANKRD13A,
PCDH9, NR1D1, LPAR2, KYNU, GLB1, TEX46, STAR, COL27A1, FAM241B, RABGAP1L, PUS1, CWC25, PFN4, LHPP, PRPF38B, GRIK3, NHSL1, ZNF180, BICDL1, GOLGA6L10, EIF3CL, MGARP, BNIPL, ADGRB3, TMEM208,
NOC3L, EGLN1, ADD3, CYP3A7, FBXO32, IGFLR1, PALM, ATP6V1G2, CD52, ZDHHC11B, TNFRSF11B, CCDC183, CCNYL1, FLT4, ITGA5, MYBL1, WDR72, FGF20, RAB40A, ALG8, PPP3CB, AMMECR1, MAN2B2, CACNG4, GNAQ,
ACOT7, ZMYM4, TFDP2, INKA1, BLOC1S4, SPRED3, CCDC134, TRANK1, RARRES1, SLC26A3, UCKL1, PDE9A, UNC119B
